Organism: Homo sapiens
Source: Harmonizome dataset LINCS L1000 CMAP Signatures of Differentially Expressed Genes for Small Molecules
Set type: small molecule perturbation
Association: gene-small molecule associations by differential expression of gene following small molecule perturbation
Measurement: gene expression by L1000 assay

Increased expression (28):
1060P11.3, ADGRE5, CCL18, CSF2RB, DDIT4, DHCR7, FADS1, FADS2, FASN, H1-2, HMGCR, HMGCS1, INSIG1, JAG1, LDLR, MSMO1, MTSS1, OLFM4, PRSS3, RALGDS, SCD, SCGB2A2, SERPINA1, SLC2A6, SQLE,
SRGN, TPSAB1, TPSB2

Decreased expression (18):
CALB1, CAST, COL3A1, HPGD, HSPA2, IFRD2, IL13RA2, MOXD1, PAM, PAMR1, PI3, PRKD3, RHOBTB3, RPL27A, S100A10, S100A11, SEMA5A, SPRY2

Gene list: BRD-K27630390_-666_MCF7_6.0_h_10.0_um
